Organism: Homo sapiens
Source: Enrichr library LINCS L1000 Chem Pert
Set type: genes differentially expressed after treatment with a drug or compound
Resource: https://clue.io/

Up-regulated or higher (128):
ACSF2, ACTG1, ADAMTS7, ADCYAP1, ADRA2A, AKIRIN2-AS1, AKR1A1, AKR1B1, ALDH3A1, ALG8, ALMS1, AMDHD2, ANKRD10, ANXA4, APMAP, APOOL, ARHGAP28, ARID5B, ATP11A, ATP2B1, ATP5F1D, ATXN2L, AURKA, BAP1, BCL6,
BCLAF1, C11orf71, CA14, CA4, CACNG4, CACNG5, CAPN10, CARMIL1, CCDC59, CCKBR, CCND2, CCR9, CD44, CDC14B, CDC27, CDK13, CENPS, CEP72, CERS4, CFH, CHD8, CHMP1B, CLDN7, CLN8, CNPY2,
COL10A1, COL11A1, COL1A1, DCHS2, DDB1, DPM2, DPT, DSG2, ECH1, EGF, EI24, EMC7, FAIM, FAM149B1, FAM234B, FGA, GABRB3, GTSE1, HAX1, HBB, HDAC6, HNF4G, HNRNPA3, HNRNPAB, HTR5A,
IER3IP1, IRF5, ITM2B, JUN, KCND3, KLC2, KLRC3, LAMB4, LAP3, MYOZ2, NABP1, NEMP1, NEU2, NFIB, NOP14-AS1, NOS2, NOS3, NOTCH1, NPC1, NPY, NTRK2, NUBP2, NUSAP1, OPRM1, OR2B2,
PAN2, PHKB, PKP3, PLD1, POLE2, POLR1C, PPFIBP2, PPIA, PPP1R26, PRCP, PRKAG2, RAB3GAP2, RAD50, RASA1, RIPOR1, SH3BP5, SLC26A1, SLC5A6, SYK, TAF1A, TAF1D, TMEM106C, TMEM230, TMT1A, TRIM13,
UTP14A, XBP1, YRDC

Down-regulated or lower (71):
ACAA1, AKAP13, AKT3, ALDOB, AMT, AMZ2, ANAPC5, ANKRD12, ASB4, ASGR1, ATP6V1C1, B4GALT7, BMP1, BNC2, BRD3OS, BSPRY, CALCRL, CANT1, CAPN1, CASKIN2, CCR3, CD81, CD86, CD8A, CDC45,
CENPC, CHRD, CLCA2, CLN3, CNGB3, CRY2, CSF2RA, CYLD, CYP2E1, DAXX, DHRS2, DICER1, DNAH3, DOCK6, EGFR, EML3, EP300, ETV1, FAM163A, FSHB, FZD9, GFPT1, GINS3, HELZ, HFE,
HNRNPH2, HSP90B1, HSPH1, ICAM3, IDH2, IGHM, JPT2, LPGAT1, LYRM1, MELK, NPEPL1, NREP, PHGDH, PIK3R4, PPP1R17, PRR5, PTK2B, SNHG20, STAT5B, VIPAS39, ZNF586

Gene list: CPC018 A549 6H-bufalin-10.0
